# RAB6C

Organism: Homo sapiens
Source: CM4AI KOLF21J CRISPRi Gene Perturbation Atlas, Harmonizome

Up-regulated genes (270):
ABCA4, ABCA7, ACTN1, ADAD2, AGTR1, AGXT2, AK1, AKAP3, AKR1C2, ALG10B, ALOXE3, AMDHD1, AMTN, ANKRD23, ANKRD28, ANKRD30B, ANKS4B, APOA1, APOA5, APOB, APOBEC3H, ARHGDIB, ARHGEF12, ARL6IP5, ARL8A,
ATOSB, ATP6V1E1, AVPR1B, BARX2, BBS7, BCL2A1, BCLAF3, BEST3, BIN2, BPIFC, BTBD16, C17orf78, C1GALT1C1L, C1orf146, C1orf53, C8orf48, CARD16, CASP4, CCDC60, CCL17, CD3D, CD79A, CDH5, CFAP126, CFAP206,
CHODL, CHRD, CHRDL2, CHRNA7, CIMIP2B, CLCN3, CLEC2A, COX7A2, CPB2, CPLX2, CPLX4, CSNK1G1, CXCR4, CYP4B1, CYP4F8, DIO3, DKKL1, DLEC1, DLK2, DLL4, DLX3, DMXL1, DPY19L4, DQX1, DRD1,
DUOX2, ERFL, ERVW-1, ESRRA, EVA1B, FAM20C, FAM228A, FBXW5, FGF5, FGL2, FGR, FKBP4, FMR1NB, FOXG1, GALNT17, GALNT5, GDF7, GEN1, GFI1, GK3, GMEB2, GOLGA8H, GPR52, GPR62, GRM7,
GRXCR2, GZMM, H2BW2, H3C14, HIGD2B, HMX1, HNF1A, HPR, HTR1B, HTR4, IBA57, IBSP, IGF2BP2, IL19, IL2RA, IL37, IL5RA, IL9R, IMPG1, IPPK, IQCF3, IRF2BP2, IRGQ, ITGAD, JAKMIP2,
JCHAIN, KCNE4, KCNJ5, KCNK4, KIF18A, KIF20A, KRTAP13-4, LDLRAD1, LHX2, LMOD3, LRG1, LSM7, LYRM4, LYSET, MAMDC4, MCHR1, MCM6, MEPE, MINDY2, MLN, MS4A13, MS4A4E, MS4A6A, MUC20, MYH6,
MYO16, NACA2, NFX1, NHLRC2, NIM1K, NNMT, NPAS4, NR6A1, NRGN, NTN3, NXPH4, OPN1SW, OR13A1, OR2A25, OR6F1, OR9H1, PANX3, PATE1, PCDHB16, PCDHGA11, PDE1B, PDIA2, PHACTR3, PKD2L1, PLAAT2,
PLG, PMIS2, PMM1, POF1B, POU2AF1, POU6F2, PRG3, PRICKLE2, PRLH, PRUNE1, PTCRA, PTPRO, QNG1, RAMP1, RANGAP1, RBM44, RECQL4, RNF103, RNF133, ROR2, RRM2B, RSPH4A, SAMD12, SASH3, SCG2,
SCRT2, SDSL, SEC23B, SERPINA12, SETX, SGCA, SH2D6, SIGLEC5, SIGLECL1, SIN3A, SLC10A5, SLC13A3, SLC17A6, SLC20A2, SLC22A11, SLC22A13, SLC22A7, SLC25A31, SLC25A52, SLC26A1, SLC32A1, SLC33A1, SLC35F3, SLC4A1, SLC6A12,
SLC6A17, SLC6A3, SLC6A4, SLC6A7, SLCO1B3, SMIM45, SPAG8, SPANXC, SPATA24, SPATA31H1, SPDYE2B, SPMAP1, ST13, STOML3, SULF2, SUPT20HL1, TBL2, TCP11L1, TENM1, TEX38, TGM4, TIMM9, TK2, TLR1, TM4SF20,
TMEM196, TMEM270, TMEM52B, TMEM63A, TNFRSF14, TNFRSF9, TPST2, TRIM73, TRIM75, TSPAN32, TUBA3D, UBXN10, UIMC1, USP29, WDFY4, WNT2, XPC, YIPF7, ZAP70, ZKSCAN7
